# NPSR1 knockdown 96h A549

Organism: Homo sapiens
Source: Enrichr library L1000 Kinase and GPCR Perturbations
Set type: genes differentially expressed after knockdown, knockout, mutation or overexpression of the named gene
Resource: https://clue.io/

Up-regulated or higher (300):
ACKR5, ADAM18, ADCY9, AIM2, ALDOC, AMELY, ANKFY1, ANXA10, ANXA2P1, ANXA2P3, AOC4P, APIP, ARHGEF15, ARHGEF17, ASMTL-AS1, ATP1A2, AVPR1B, BCL2L2, BET1, BRWD1, BTF3, C19orf73, C1orf50, C1orf54, C5AR2,
CA5A, CACNA1E, CCT8, CCZ1, CDADC1, CDH4, CDH7, CDHR2, CDKL1, CDON, CEBPE, CENPO, CHAT, CHML, CHMP5, CLOCK, CNGB3, CNKSR2, COL19A1, COLQ, CRELD1, CSN2, CSNK1D, CST4, DAPP1,
DIP2A, DKFZP547G183, DLEC1, DLGAP2, DOC2A, DOCK3, DRC11, DRD1, DRD4, DYNC2I1, EDN2, EIF5B, ELP6, EPO, ERC2-IT1, ESRRB, ETV2, ETV6, FABP6, FAM168B, FAM224A, FGF2, FGF22, FOLR3, FOS,
FOXB1, FOXP3, FRMPD4, FSTL4, FUT9, FYN, FZD8, GABRA6, GABRG2, GAD2, GBA1LP, GFI1, GFRA1, GJB5, GLI2, GMEB2, GNAO1, GNG4, GPR4, GPR45, GPR6, GPR85, GRIA3, GRIK3, GRIN2C,
GRM1, GUCA1A, H1-5, H2AC15, H2BC3, H3-4, H3C6, H4C13, H6PD, HDC, HEXA-AS1, HIC2, HNRNPC, HOXA11, HP, HTR4, HTR7, HTR7P1, HYAL4, HYDIN, HYI, IDUA, IFT25, IGF2-AS, IGFBP7,
IL15RA, INTS1, INTS14, IRF2BP1, ITSN2, KCNG1, KCNIP2, KDM8, KIAA0319, KLF17P1, KLF5, KLHL29, KTN1, LAMA1, LARP7, LCOR, LILRB3, LOC100294145, LOC157562, LOC92249, LRRC19, LUZP1, LY6G6E, MACF1, MAD1L1,
MAG, MAML3, MAP1S, MAPK8IP3, MATN1, MATR3, MCM3AP, MMD, MRPL41, MSI1, MTMR12, MYF5, MYL4, MYO15A, MYO1F, MYO7A, NAP1L2, NBR2, NCKAP1, NCKIPSD, NPY4R, NRIP2, NUP42, NYX, OBI1,
OGFOD3, OMG, OR2H2, OR3A1, OR6A2, OR7C1, OSBPL2, P2RY4, PCDH11X, PCDH11Y, PDE11A, PDE1B, PEX5L, PGR, PIP4K2B, PLA2G2E, PNMT, PNO1, POMC, PON2, PPY2P, PRKACB, PRMT8, PRR34, PSG6,
PSPH, QPCTL, QTGAL, RAB33A, RAP1GAP, RBL2, RBM12B-AS1, RCAN1, RFC1, RFPL1S, RGP1, RGR, RHOBTB2, RNF34, ROCK2, RPL13, RPL24, RPL35A, RPL7, RPS6, RPUSD2, RUNX2, RYR3, S1PR5, SCIN,
SCN2B, SCNN1A, SEC14L3, SEC14L4, SEMA6A, SFRP5, SH3BGR, SH3GL2, SH3TC1, SHANK2, SIRT5, SKI, SLC17A2, SLC18A3, SLC38A3, SLC52A1, SLC6A16, SLC6A9, SMC6, SMCP, SNX15, SNX5, SOX17, SPAG11A, SPAG8,
SSH3, SSUH2, ST3GAL1, STAT1, STRN, SUN1, SYN3, SYNM, SYT12, TBX6, TGFB2, THPO, TLE2, TMEM120B, TMEM151B, TMEM177, TNFRSF4, TNFRSF8, TNFSF14, TNP2, TRIB3, TRMT61A, TRPM4, TSPAN2, TTLL5,
TUB, TXNIP, UBQLN4, UNC13A, UPF1, USB1, VSX1, WDR45B, WNT8B, WRNIP1, WSCD2, YIPF4, ZBED4, ZBTB14, ZC3H7B, ZFPL1, ZFYVE9, ZNF124, ZNF160, ZNF221, ZNF471, ZNF721, ZNF768, ZNF787, ZXDB

Down-regulated or lower (300):
ABCB9, ABI2, ACOX3, ACRV1, ADAMTS20, AFG2B, AKAP3, ALKBH4, APTX, ARAF, ARMC8, ARMC9, ASF1B, ASIC4, ASTE1, ATF6B, ATF7IP, ATG13, ATXN7L1, BAD, BAG6, BBLN, BCL11B, BCO1, BLMH,
BMP1, BNIP1, BRD7, BTC, BTK, C14orf93, C1orf159, C2orf72, C3orf36, CACFD1, CACNA1S, CACNG1, CADM4, CAMTA2, CAPZB, CASP6, CAT, CBFB, CCDC22, CCR10, CCSER2, CCZ1B, CD248, CD37, CD68,
CDCA8, CDH20, CDK5RAP2, CDK9, CENPE, CENPS, CEP131, CFAP70, CHAF1B, CIAPIN1, CIC, CIZ1, CLIP2, CNTLN, COX6A2, CPS1-IT1, CSNK1G1, CTC1, CTSL, CYLC2, CYP20A1, CYP3A43, CYREN, CYTH1, DCAF15,
DDX41, DNAJC9, DNASE1L1, DPF2, DUS1L, DVL3, DYNC2LI1, EDAR, EFCAB6, EIF4G1, EIF4G2, ELF3, ELK4, ENG, ERBB3, EVC, EZH1, F12, FAM162A, FAM168A, FAM66D, FANCC, FEN1, FMO5, FZR1,
G6PD, GALR1, GAMT, GHR, GINS3, GK2, GLRX3, GON4L, GPN3, GRAMD4, GRIP2, GRK2, GRK3, GRTP1, GUCY2D, H2AC14, H2BC10, H2BC9, H4C1, HIPK1, HMGA1, IHH, IL16, INTS7, ITGAE,
KARS1, KCNK10, KCNV2, KDM4D, KIF2A, KLHL27, KLHL28, KYAT1, LEF1, LEPROTL1, LOC254896, LOC647070, LPCAT4, LTN1, MANBA, MAP2K6, MARCKSL1, MARS1, MDH2, MECR, MED27, MEX3D, MON2, MTG1, MTMR3,
MYD88, NAA11, NAA35, NAP1L4, NBR1, NCLN, NDUFA2, NDUFAF7, NFATC2IP, NIPSNAP1, NOL12, NOL9, NPDC1, NRBP1, NRSN2, NT5DC2, NUDT13, NUFIP1, OBSL1, OGFOD1, OGFOD2, ONECUT1, OR12D2, OSM, OVGP1,
PACS2, PAX9, PCBP3, PCSK5, PCYOX1, PDCD11, PEX16, PEX7, PFKM, PIK3C3, PKP3, PLAUR, PLCB2, PLCG1, PLIN2, POGLUT1, POLDIP3, POLR2J2, POM121, PPEF2, PPP1R3A, PRDM5, PRKD2, PRR3, PSMB6,
PSMB7, PSMC1, PSMC3IP, PTENP1, R3HDM1, RAC3, RBM19, RBM26, RBM4B, RCE1, RECQL5, RERE, RFC5, RIBC2, RMND5B, RNF32, RNPEP, RPL28, RPL3, RPL7A, RPS15, RRM1, RTCB, S100A13, SAGE1,
SAMM50, SAP30L, SCLY, SCN7A, SCNN1G, SEC24C, SETD4, SETD6, SH3BP1, SLC24A1, SLC25A16, SLC25A30, SLC30A5, SLC31A1, SLC35D2, SLC35E3, SLC35F5, SLC68A1, SLC9A1, SLCO1B1, SMG6, SMURF1, SPATA31C2, SPSB3, SPTLC2,
SSX3, STAMBPL1, STAT2, STEAP1, STEEP1, STOML2, STYXL1, SUZ12, TACC1, TBC1D13, TBCCD1, TCL6, TDRD3, TEFM, TELO2, TEX261, THAP10, THOC5, TIMCC, TIMM22, TLE4, TMEM185B, TOP3A, TOR1A, TPI1,
TRAK2, TRAM2, TRAPPC14, TRGV5, TRIM14, TRIM48, TRIM62, TROAP, TRPC7, TTBK2, TTC38, TTLL3, TWF2, TYMS, UBOX5, UCN, UCP2, UNC13B, URI1, VN1R1, WDR55, ZDHHC6, ZKSCAN7, ZNF142, ZNF813
